Organism: Homo sapiens
Source: Enrichr library LINCS L1000 Chem Pert Consensus Sigs
Set type: genes differentially expressed after treatment with a drug or compound
Resource: https://maayanlab.cloud/sigcom-lincs/#/Download

Up-regulated or higher (248):
TAP1, CTSA, ID3, SGK1, TNFRSF11B, MT1E, ADARB1, MMRN1, DRAM1, ALCAM, TGFBR2, C1S, MPO, GLUD2, EMP3, SPINT2, CXCL2, SLC16A1, VCAM1, FXYD2, SIK1, IGHMBP2, CXCL10, GRB7, CCL18,
CSTA, CAV1, RIPK4, PDAP1, CD19, ALDH18A1, GATA2, INSIG1, GRWD1, PCDH9, CHAC1, CTNNAL1, PLA2G4A, PPP1R10, C1QA, GNG11, AGL, TNFAIP2, CD46, NBEA, CXCL13, BIK, CHMP6, DNAJA1, MARCKS,
IGFBP5, ALDH4A1, IL13RA2, CCL5, LAPTM4B, TFPI2, CEACAM6, CCNA2, MEIS2, CPE, FGFR2, MFSD1, CYFIP1, GPI, ACO1, RAD23B, ORC1, TSPAN4, ISL1, HHEX, HLA-DRA, DDX42, CAPZB, EPAS1, SERPING1,
PPP3CA, BTBD3, FHL1, ADAMDEC1, MTCL1, ARMC1, LYL1, CKS1B, KPNA2, GPNMB, TGFB1, KIAA0930, MMP9, CXCL9, NR2F1, LMO4, EIF3B, YME1L1, IARS2, REG1A, HSPH1, ATP2A3, SRSF1, CDK6, F3,
NLRP2, PDIA3, PKM, GBP1, LAP3, CHSY1, PGD, PTPN6, POLE, FERMT2, XK, SCD, DNM1L, LMNB1, AKR7A2, ROBO1, FLNA, TMEM259, XRCC6, CHIC2, PAFAH1B1, B4GALT5, SLC31A2, ANKFY1, CCL8,
CD40, PGAM1, ESPL1, POU2AF1, SOBP, GCH1, RAB4A, GNAI1, HLA-DRB1, KRT7, HSP90AA1, HSPD1, SOD2, TAL1, FGL2, DKC1, RHOBTB1, NRP1, MT1G, DPYD, NFKBIA, SSBP2, PFAS, PGRMC2, GSN,
KRT15, EIF4G1, EIF5A, TNFAIP8, PAX5, ZNF512B, ABCC4, AKR7A3, NKX3-1, AUTS2, STOM, JAG1, STC1, GALNT7, NBPF10, PLAU, IDH2, HSPA9, PLXNB1, ENPP2, ARNT2, COL15A1, GRK5, STXBP2, DNAJA3,
CA2, CRISP3, BSG, CX3CL1, P2RY13, PFKL, RIN2, TFAP2A, CSF2RB, UBE2E1, FBN1, CSE1L, DUT, HIRA, ZNF146, SPTBN1, CALD1, HMGCS1, CTSC, GOLGA8A, NUP50, EFEMP1, GIMAP6, NT5E, PTGER4,
BMP2, ADGRG6, IL18, NR3C1, PFKP, SIRPA, ODC1, MAGEA3, CERK, KCTD12, ACLY, MAGEA12, GRAMD4, CITED2, TRIM24, HSPA4, PLXNB2, DUSP1, ABCC1, ID1, C1QB, TMEM131L, TYMS, ATXN10, MET,
JUP, CXCL11, FKBP5, SPHK1, AP2B1, KRT18, SAP30, IGF2BP3, FKBP4, LSS, HMGB2, TESK1, UBE2J1, MUC5AC, REG3A, HPRT1, AKR1B1, PCNA, ADGRA3, GLUL, NDNF, GREM1, MAGEA6

Down-regulated or lower (246):
DMAC2L, SPINK1, MYOT, AZGP1, CP, ASS1, LDB2, IGFBP4, CD36, CALCA, PTPRE, SELENOP, TTC39A, NSG1, KLK11, APOD, MREG, CRABP2, MRPS16, CHRDL1, TARBP1, ACTA1, EGR2, MLPH, MATN2,
DNAJC12, GDF15, KRT2, KDM5D, HMOX1, CFTR, ATP1B2, COL5A2, SPP1, RAB17, AOC1, MAP2K6, PTN, CXCL12, CXCL8, ALOX5AP, MAGEH1, LAMA3, REEP1, ITM2A, HTATIP2, LRRC31, ARMCX6, AGA, HAS2,
PIEZO2, HAL, DOK5, EXPH5, HSDL2, SPON1, RAB11FIP1, MEOX2, TNNT1, SIX1, TMEM255A, ANXA9, LBH, CDC14B, KDELR3, SFRP4, PLCE1, SH3BGR, HOPX, NELL2, TMEM38B, DNAJB2, CRIPT, OLFML3, ESR1,
COA1, MTMR11, GTPBP8, SLC1A1, TNNC1, BCL3, CDO1, CXCL14, CITED1, CHI3L1, SORBS1, FLG, MX2, ENPP1, PLP1, TNFAIP6, RGCC, MDK, FBLN5, CYTIP, RAP2A, MFAP2, SEMA5A, VCAN, CAVIN3,
SELENOW, HAT1, PRKCQ, GAS2, PLSCR4, GSTT1, FABP7, HSPB8, CYB5A, HSD17B2, FXYD6, UCP2, HOXB2, GPX3, LRP4, ID4, PECR, OBSL1, CYB5R2, CGRRF1, KRT1, NR1D2, PLIN2, KLK10, GAS1,
KLK7, TIMM9, ATF3, DLK1, PCSK1N, SLC2A10, PTX3, FKBP14, EMP2, EGR3, MYBPC1, TMEM100, CLDN10, EAPP, HP, LMCD1, BNC2, SEZ6L2, LPL, PADI2, PEG3, FKBP11, CA12, S100A7, TCEAL9,
FOSL2, SRPX, NPTX2, ECM2, BIN1, SKAP1, ITM2C, PDGFRL, SLC26A2, NRIP3, KLK6, FMOD, KRT23, ASPN, AMACR, XYLT1, PLAC8, SOX10, SEL1L3, MMP19, RCAN1, KRT10, AHR, BHLHE41, FOLR1,
AGT, ST3GAL6, SERPINA3, RNASE6, NFATC3, PPIC, WIPI1, SRPX2, CERS6, ADGRG2, TFF3, MBP, GGH, KLK5, TMEM45A, IP6K2, LRRC15, RETREG1, SELL, COX17, IL20RA, ACSL5, ZIC1, AKAP7, SLC67A1,
TEX10, TUBB2B, MB, THBS2, AK1, OAS1, DDIT3, NVL, AHCYL2, ADH1B, PROM1, PDZK1, PPARG, NAP1L2, SLC16A6, ME3, SERPINF1, NAMPT, MAPKAPK2, FAM169A, EIF1AY, MTA1, SHTN1, ECI2, FABP4,
NES, SLC19A2, AREG, CDKN2A, PLAAT1, CRYAB, PRKCH, QPCT, ADAM28, GPR183, GPX7, PAPSS2, NMRK1, MAGED1, TTN, CLIC5, MRPS33, RBP1, SMPX, STEAP1, SERPINA1

Gene set: Mepazine
